Organism: Homo sapiens
Source: Enrichr library LINCS L1000 Chem Pert Consensus Sigs
Set type: genes differentially expressed after treatment with a drug or compound
Resource: https://maayanlab.cloud/sigcom-lincs/#/Download

Up-regulated or higher (244):
EMP1, DAB2, RETSAT, SERPINA1, FCER1A, PDIA3, CD44, CCL8, RAD23B, GABARAPL1, PSMD3, S100A10, REG1A, POSTN, RGS13, PDCD6, LRRN3, CCNB2, DMXL2, ACAA1, APMAP, GPNMB, CFD, VAMP1, ANPEP,
CPQ, CCL18, AQP9, LTF, ST14, ADA, CEACAM8, CLTB, MACROD1, SLC18A2, CPA3, TOB1, S100A12, KLF9, CD14, CSF2RB, TNC, SLC6A8, LGR5, FCGRT, CTSH, MPO, HYAL1, FIS1, FKBP1A,
CD163, MFAP5, DSTN, AKR1C3, KLF10, SERPINF1, PRR7, FBXO11, TENT5A, SERPINB5, EFEMP1, SEMA3C, PLA2G2A, FLRT3, SDF4, SGK1, FDX1, PTGER4, GLUL, IGFBP2, TLR4, MMP9, CST3, BMP2, MBD2,
G0S2, SOX9, CYB5A, EPB41L4B, LYZ, DSP, JUP, CMPK1, PCK1, PKP1, TPSAB1, CD36, FUCA1, TMT1A, GCG, SRI, SPINK4, DEFA4, TYRP1, S100A8, SMPDL3A, ZFP36L2, CFTR, ING2, ID2,
UQCRC1, FHL1, CLC, SCP2, VAMP3, DYRK2, SMYD2, BPI, ELP1, HMG20B, PCNA, MICALL1, TSPAN8, ARRB2, RASA4, ELANE, CPS1, CDHR5, BCL2A1, CCL19, ADIPOQ, PCOLCE2, MDFIC, JAG1, VASP,
BZW2, RRS1, CCL13, CD59, FPR3, GPX3, ALDOB, NR2F6, ACSL1, MS4A3, CXCL14, S100A9, IL1RN, F5, FASTKD5, RBM47, CAMP, RHOA, HOXC6, CKB, NHERF1, C5AR1, ITGA6, IKZF1, ATP6V0D1,
CCR7, GSN, SDC2, KLF13, HIGD1A, MCOLN1, NFATC3, CPB1, AOX1, SI, ATP6V0E2, FKBP5, CD9, A2M, HLA-B, RAB4A, RFK, AKAP8, SPARCL1, REG3A, TMEM70, ARG1, DSC3, LUZP1, ACTN1,
GNB2, NPDC1, RAB40B, GATA2, KRT6B, ITK, CHRDL1, KLHL21, RBP4, HDC, ADH1B, TXNIP, CSTA, PSAP, MAFB, KRT14, EREG, APLP2, CUX2, DCLK1, RNF130, PTHLH, DCXR, COL14A1, SELENOP,
ADAMDEC1, SIGLEC1, CSRP2, FCN1, GPX4, FABP4, CLEC10A, DEPTOR, SLC25A1, CDO1, PLA2G7, OLFM4, LIMA1, HLA-C, LAGE3, CHGB, UGT2B15, MSMB, FYB1, KRT5, CYTIP, ALDH7A1, HOXA10, TCN1, TPSB2,
NRP1, CXCL13, CD209, PLTP, ADH1C, MAN1A1, CD52, SLC26A3, ANXA1, PRTN3, SCG2, MSL1, LPAR6, SAP30, KCTD12, EIF4G1, FOXG1, ACAT1, CCN3

Down-regulated or lower (246):
ABLIM1, ADGRG2, ADGRG6, AEBP1, AFF1, AGPAT5, AGR2, AGT, AKAP11, ARHGAP5, ARHGEF10, ARHGEF7, ARMCX3, ASS1, ASXL2, ATP2B4, ATP8B1, AXL, BASP1, BEX3, BGN, BIRC2, BPHL, C2CD5, CACNA1A,
CCNF, CD200, CD300A, CDK7, CDK8, CDKN1C, CDYL, CEACAM5, CEMIP, CHAC1, CHD7, CHI3L2, CHSY1, CLDN16, CLDND1, CLIC4, CNOT4, COBL, COL10A1, COL9A2, CREBBP, CSRNP2, CSRP1, CST1, CSTF3,
CX3CR1, DDIT3, DGKD, DNAJA3, DNAJB1, E2F2, EDEM1, EDNRA, EHD2, EHD3, EMP2, ENOPH1, ESR1, FBXW12, FJX1, FMO2, FMOD, FOLR1, FUT8, FZD2, GALNT6, GFOD1, GOLGB1, GOLT1B, GPATCH8,
GPM6B, GSAP, HEATR1, HELZ, HERC1, HILPDA, HIPK1, HK2, HMOX1, HSD17B7, HSPA13, HSPA1A, HSPA2, HSPA6, ICAM2, IFI16, INTS6, ITGA10, ITPKB, ITSN2, JARID2, KAZN, KCTD5, KDM5B, KIF14,
KRABD4, KRCC1, KYNU, LAMP5, LAPTM5, LAT2, LBH, LMO2, LOXL2, LRP8, LRRC15, LRRC37A3, MACF1, MAGED2, MAPT, MATN2, MBNL2, MED13, MEIS1, MICAL2, MID1, MMP11, MSLN, MSMO1, MYB,
MYH10, NDRG4, NEBL, NEK7, NID2, NINJ2, NMI, NNMT, NOC3L, NOTCH2, NOTCH2NLA, NPAS2, NR2C1, NTM, NVL, OLFML2A, OLFML3, OPN3, OXR1, PAIP2B, PAK1, PCDH9, PCM1, PDLIM5, PDZD2,
PEG3, PHF20, PIK3C2A, PLAAT3, PLAC8, PLAT, PLEKHA5, PLPP2, PLXNC1, PNMA2, PODXL, POLG2, POLR2I, PPP1R10, PPP1R3C, PPP2R2A, PPWD1, PROSER1, PRRC2C, PTPRD, PWP1, PXDN, RAB3GAP2, RAPGEF2, REEP1,
RGS3, RHOBTB3, RNMT, RUNX1, S100PBP, SAMD4A, SCD, SCGB2A1, SEC24B, SEL1L3, SEMA5A, SERPINB9, SERPINH1, SETD5, SFRP4, SGCE, SHMT2, SLC12A2, SLC2A1, SLC30A1, SLC38A1, SLC38A2, SLC39A8, SLC7A1, SLC7A11,
SLCO3A1, SLPI, SMYD3, SPEN, SPOCK2, SPRY4, SRGN, SRPX2, STEAP3, SUPT20H, SYNE1, SYT1, TCF4, TDRD7, TEX30, TFPI2, TGDS, TGM2, TIMM17B, TIPARP, TLK2, TMEM165, TNFSF4, TNKS, TNS3,
TRIM16, TSC22D2, TSPAN5, TSPYL5, TTC17, TUBB2B, U2SURP, UBA6, UBR4, UGT8, VCAM1, XBP1, XPO7, ZBTB20, ZBTB38, ZFPM2, ZFR, ZHX2, ZNF160, ZNF721, ZW10

Gene list: KU-C104135
